Gene set: Genes Up-Regulated In R6/1 Treated With PLX3397 Vs Vehicle Treated WT Mice GSE136158
Species: Homo sapiens
Database: Enrichr library HDSigDB Human 2021
Study: GSE136158
Set type: gene signatures collected for Huntington's disease research
Resource: https://www.hdinhd.org/

Genes (427):
TMEM255A, SLC35A3, CHORDC1, PCGF5, MBNL2, ZNF732, PBX3, CHRNA2, ELAC1, ST8SIA4, ZNF90, NKTR, INSYN2A, SV2C, CDH8, KCNT2, GALNT1, USP9Y, ZNF728, GABRG3, PPP4R3B, PIK3C2A, ZNF322, RNPC3, NAALADL2,
FNDC3A, GALNT13, RAB3C, GBX2, DGKB, DSC3, NEBL, ST18, USP34, ZNF878, RGS17, NTRK1, SEMA3C, SLC25A36, CCDC82, LHX8, ZDHHC21, SENP7, CFAP46, FNDC3B, BRINP3, GALR1, DDX60, WWP1, SCN3A,
ZNF107, AP1S2, ABCB7, ZFYVE16, CXXC4, ZNF99, UBXN2A, SLC10A4, GHR, GUF1, ZFP92, PLCXD3, ZNF729, PTGFR, PDE3A, NTRK3, ETNPPL, UNC13C, NANP, SEMA6A, CLCN5, MIPOL1, GPRIN2, KLHL28, DZIP3,
ZNF644, LPP, RPS6KA6, STXBP6, NAV1, FIGN, OLFM3, PEG3, ZSCAN26, TIAL1, TCF12, CHM, ZNF483, TRH, ARFGEF3, DDX3X, BMPR2, LARP4, N4BP2, ENAH, CSTF2, DCC, RNF17, NKAIN3, PPP2R3A,
ACER3, KIRREL1, VCPIP1, PCDHB5, UFL1, EPHA5, FGD4, ANKRD26, TACR3, DOK6, KLHL4, ZNF880, ZNF208, DOCK10, ITGB8, SLC18A3, GRM5, DNM2, ALK, MANEA, RAB39B, CSMD3, ZNF595, ZRANB2, SLC7A11,
VMA21, USP53, SAMD3, SLC5A7, DCP2, SYT10, ISL1, FCHO2, MAP3K2, ROBO1, ZBTB11, ADARB2, HOOK3, RBM26, MGA, CNOT6L, FSD1L, RAB27B, MALT1, KIF26B, MBNL1, HLTF, USP29, TIA1, CYP2S1,
CEP162, SMARCA1, ERCC6L2, FAR1, OXT, TAOK1, ZNF462, MYSM1, ZFHX4, ERBIN, VWC2L, P2RY1, GAD1, PBRM1, TASOR2, GABRG1, NEXMIF, RCAN3, FAM199X, TMEM106B, ZNF665, LRCH2, LMBRD2, ARID4A, SMARCA5,
HS6ST2, ABAT, RTL9, SAMD5, ZNF160, SMIM17, ZFP62, PCDH17, NCOA7, TRIQK, ODF2L, STX17, KDM6A, RNF152, ARHGAP6, BAZ2B, MGAT4C, EPM2AIP1, OSBPL8, RAB30, SWT1, ZNF493, XKR4, TOP2B, AGO3,
NOVA1, SCAI, TTBK2, DNAJB4, ZNF280D, MMUT, ANKRD34B, ALDH5A1, CHPT1, IREB2, INSYN2B, SLC4A4, WNK3, LCORL, MBLAC2, TENM1, PNISR, NRXN3, CWF19L2, HDHD2, BRD10, NYNRIN, NALCN, ERICH3, VSTM2A,
FSTL5, PRP4K, ZFC3H1, ZNF347, GPR50, UVSSA, DNM3, SPATA1, CD2AP, CNTNAP2, CHML, NGFR, NDST4, CAPRIN2, UBN2, PGGT1B, PTGER3, FUBP1, PRRG1, SOCS4, ZNF718, SOX1-OT, RC3H1, GRB10, EDIL3,
INPP5F, ERBB4, ZC3H6, LHX6, ZNF600, TMTC3, MTM1, ZFX, ZDHHC20, DRD3, PDE1C, CHAT, PDS5B, PTPN4, DMXL1, CNTNAP5, UTY, USP9X, GLRA1, PNPT1, RHOBTB3, GABRB2, ZNF726, TRPC7, TASOR,
TENM2, PCDH11Y, GRM1, ZNF716, CCAR1, CREBRF, GAD2, GLRA2, DSEL, MED12L, CEP350, ZNF654, PEG10, U2SURP, TMEM196, ACBD5, RNF217, ATAD2B, EEA1, DCHS2, SPOCK3, CENPC, UBA6, CACNA2D2, KCNA3,
UNC5D, ADAMTS6, MYO9A, NRXN1, ZNF638, ECEL1, HSPA13, SOS1, QSER1, TMED5, PRPF40A, ZMAT1, TMX3, GBX1, HCRTR2, DDX3Y, CATSPERE, ZIC4, SIX3, YES1, SPOPL, DPY19L4, KCTD8, ZNF708, CEP135,
PCDH11X, DYNLT2, DENND1B, PRPF39, GRIA4, TACR1, THSD7A, ZNF91, ZNF804A, ZNF429, CPLANE1, ZFHX3, UPRT, SCAPER, ALCAM, SOCS6, PIEZO2, CD46, AVP, YTHDC1, CARF, GRIK2, TMEM47, CDC50A, SLC32A1,
ZMYM6, NOP58, REV3L, CDH7, FREM3, CCDC50, CNTLN, MCF2, SYTL5, RSBN1, MED13, KIF5B, TMF1, RBMS3, PGAP1, WASHC4, NHS, PREX2, BCHE, SEMA3D, LHFPL3, ZNF117, HMGCLL1, HHIP, DZANK1,
ST8SIA6, OPRM1, PPIP5K2, UNC80, GABRB1, PAK3, RANBP2, FBXL21P, SLC25A13, TRPC5, ACVR2A, TUT4, STAG2, ELAPOR2, CHIC1, DSTYK, NECAB1, CEP126, UBE3A, FBXO30, STEAP2, PCDH15, TBC1D32, RSF1, PWWP3B,
ZNF800, NOL8, RASA1, CACNB4, RTTN, GPR149, ISOC1, SUCO, BCLAF1, COL25A1, PPP4R3A, MDGA2, ZIC1, LRIF1, INPP4B, LANCL3, BDP1, TRPM7, KLHL32, LRRTM2, CUL4B, DOCK11, MID2, MLLT3, CERT1,
ZNF490, ARHGAP12
